Organism: Rattus norvegicus
Source: Enrichr library DrugMatrix
Set type: genes differentially expressed in rat or human cells and tissues after a compound
Resource: https://ntp.niehs.nih.gov/drugmatrix/

Up-regulated or higher (331):
Psma6 Plg Cpq C1qa Hypk Sdhb Cth Isyna1 Babam2 Myd88 Nrep Hprt1 Cyp3a23-3a1 Cyp2a2 Selenof Rdh10 Prdx4 Mbl1 Rpsa Slc19a2 Orm1 Vps29 Akr7a3 Cd14 Adss2
Nit2 Tmub1 Slc66a2 Abcb11 Cela1 Ubqln1 Pfdn1 Psma2 Dnmt1 Akr1c3 Rida Ssr2 Echs1 Cd302 Tmem150a Atp5f1c Cldn3 Gsr A2m Slc37a4 Gemin6 Cdh17 Rps19 Tsku Map2k5
Ctsc Erp29 Adora1 Tpt1 Ndufs2 Copb2 Serpina3m Adra2b Stac3 Slc25a33 Akr1a1 Stmp1 Mrpl17 Gnmt Ndufaf8 Pold4 Dhtkd1 Psmb3 Slc2a2 Tor1a Eif4a1 Rbis Fh Lcat Cfi
Ddc Fgb Tbca Rpl23 Hikeshi Ciao2a Psmc1 Scp2 Rpl32 Rpl10 Mat1a Sephs1 Ldhd Slc16a1 Spp2 Tmem176a Hsd3b7 Tnfsf12 Smpdl3a Fabp1 Tmbim6 Cyp3a18 Atp5mc1 Tsc22d1 Pgrmc1
Cbs Cpb2 Prkd3 Sod1 Manf Mrps25 Hadh Csad Rdh16 Enpp2 Ndufb8 Acaa2 Ces1c Fasn Got2 Lamtor4 Rnf10 C17h6orf62-ps1 Fahd1 Uqcrh Ldhal1 Prdx1 Mcee Creld2 Pdia3
Pah Cycs Baat Hacl1 Samm50 Hoga1 Mrpl15 Tuba1b Gstm1 Serpind1 Cib2 Psmb7 Lamtor2 Mal2 Insig2 Rbm8a Txnip Decr1 Sdc2 Ephx1 Cmpk1 Lrp1 Rab29 Crym Ppa1
Rpl35a Gsta2 Grhpr Fabp7 Pmpca Gchfr Sult1e1 Bkgd Pfkfb1 Itih3 Sult1a1 Ninj1 Vtn Nedd8 P4hb Upb1 Ypel3 Ndufa10l1 Cisd1 LOC302085 Sar1b Shmt2 Bcas2 Mrps11 Hsd17b10
Sec11c Ddx1 Nipsnap1 Timm13 Cpt1a Nr1h3 Mdh2 Kynu Dio1 Mpc1 Gstt3 Selenop Slc10a1 Isca2 Cr1l Spon2 Acat1 Fkbp11 Psmb2 Sod2 Crem Mrps33 Psma1 Mif Wfdc2
Ssr3 Chmp5 Adi1 Mrpl16 Bzw1 Ran Ndufv2 Fbxw5 Sec22b Bckdhb Tmem256 Tst Slc27a2 Acadm Pnp Xpo1 Acp3 Tmem14c Smim14 Azgp1 Micos10 Vrk3 Mgst1 Ccdc126 Pemt
Ywhah Ubl4a Rab11a Cyp4f6 Hp Pmvk Pdia4 Hao2 Aldh6a1 Chordc1 Dcxr Slc22a1 Fmo1 Higd2a Pbld1 Eif2s2 Cmbl HSD3B Mrps16 Gch1 Mpst Khk Gc Serf2 G0s2
Timm23 Trir Mrpl32 Tspan12 Gamt Eif2s1 Fcna Icam1 Pdia5 Asgr2 C4bpa Lypla1 Gclm Cpn1 Ppm1a Cyp2c11 Yipf1 Polr2i Ndufa5 Grpel1 Haao Akr1d1 Adhfe1 Cyp2c22 Rpl39
Farsb Cyb5a Gclc Tmem97 Ugdh Asic3 Tmed2 Ndufb5 Prph Rps11 Gdi2 Proc Uqcc2 Mrpl41 Rps20 Tram1 Sdf2l1 Cops9 Csrp1 Timm21 Depp1 Aadac Lrp11 Txndc15 Tacr1
Acadvl Ugp2 Ccs Rpl6 Nme2 Msrb1 Amacr Cdo1 Ugt2b15 Nnt Glyatl2 Apoa1 Auh Dus1l St3gal6 Cxcl9 Serpina3n Cox7b Bsg Srsf5 Slc22a7 Rps10 Tmem205 Cox7a2l Tmt1a
Ttn Fahd2a Serp1 Uox Hsd17b12 Ldha

Down-regulated or lower (269):
Abcc2, Abi1, Acaa1b, Acly, Acox2, Acsl1, Acsl4, Acss2, Adh1c, Adipor2, Adora3, Ahcy, Akr1c14, Alcam, Ang, Ankrd13c, Anp32a, Apcs, Apoa2, Apoa5, Apoc1, Apoe, Arg1, Arhgef3, Arhgef7,
Aspg, Atf3, Atg101, Atp1b1, Atp2b1, Atp5mc2, Atp5mc3, Atp5pb, Avpr1a, Bag3, Banf1, Btg2, C1qc, C2, C3, C9, Ca3, Calm2, Canx, Cavin3, Ccdc80, Ccl6, Cd63, Cd74, Cdc42,
Cdc50a, Cdip1, CES5, Chst10, Cideb, Clp1, Cnot8, Col4a1, Comt, Cops4, Copz1, Cp, Cpne3, Crat, Crb3, Creg1, Ctsl, Cul3, Cxcl12, Cxxc5, Cyp1a2, Cyp2c6, Cyp2e1, Cyp51, Cyp7a1,
Ddhd1, Ddx24, Ddx6, Dgat2, Dpp4, Dpys, Dyrk2, Ebp, Eci3, Eef2, Egfr, Ehhadh, Ei24, Enpep, F5, Faap24, Fads1, Fads2, Fetub, Fmo5, Fos, Ftcd, Fth1, G6pc1, Gadd45a,
Galnt2, Gbe1, Gck, Gda, Gdf15, Glod4, Glod5, Glul, Gnpnat1, Gsta3, Hal, Helz2, Hmga2, Hmgcs1, Hnrnpm, Hrg, Hsd17b6, Hspa5, Hspa8, Ibsp, Icam2, Id2, Ier2, Inhbe, Inpp5b,
Irf2bpl, Jpt2, Jun, Klf6, Klf9, Kmo, Lhpp, Lman1, LOC120101643, Lrp6, Med1, Mfsd2a, Mgat3, Mmp2, Mpnd, Mrps5, Msl2, Msmo1, Mst1, Mtarc2, Mtdh, Mxd4, Napa, Ndufa3, Ndufb10,
Ndufs7, Nf1, Nfe2l2, Nfib, Nlgn2, Nme1, Notch2, Npc2, Nr0b2, Nr1h4, Nsdhl, Nsmaf, Ntmt1, Nudt4, Onecut1, Osbpl9, Osgin1, Pabir1, Papss2, Pcsk7, Pdcd6ip, Pecr, Pgam1, Pgap2, Pgap6,
Pgk1, Pgrmc2, Phb2, Pklr, Plaat3, Plin3, Plk2, Plpp3, Polg2, Pon1, Popdc2, Ppp1r3c, Ppp3ca, Prlr, Prodh2, Psma4, Psmd2, Psmg1, Pts, Qki, Rbm48, Rbp1, Reep6, Retsat, RGD1561181,
RGD1564906, RGD1565157, Rnase4, Rnf103, Rnf130, Rpl12, Rpl29, Rps17, Rps3a, Rras2, Rrbp1, Sat2, Sc5d, Secisbp2l, Selenoi, Serpina3c, Serping1, Sert1, Sft2d2, Sgta, Slc22a18, Slc25a25, Slc25a30, Slc25a45, Slc40a1,
Slco2b1, Smad5, Smpd1, Son, Sptbn1, Srd5a1, Srrm2, Srsf11, Stat3, Stt3b, SULT1C1, Sult2a1, Dst, Sypl1, Tcp1, Thnsl2, Tln2, Tmed7, Tmed9, Tmem11, Tob2, Tpcn1, Tubb4b, Ube2b, Ube2g2,
Ubl3, UGT1A6, Unc5a, Unc93b1, Use1, Vegfa, Vkorc1, Vps51, Wbp1l, Wbp2, Xylb, Ybx1, Zbtb7a, Zfand6, Zfhx4, Zfp36, Zfp36l1, Zfp513, Znrf1

Gene set: Sparfloxacin-450 mg/kg in Corn Oil-Rat-Liver-3d
